Set: Cytarabine (hydrochloride)_NCI-H2122
Species: Homo sapiens
Database: Harmonizome dataset Tahoe Therapeutics Tahoe 100M Perturbation Atlas
Description: Cytarabine (hydrochloride) perturbation in NCI-H2122 cell line (Tahoe Therapeutics)
Set type: drug perturbation
Association: gene-drug perturbation associations by differential expression of gene following drug perturbation
Measurement: gene expression by RNA-seq

Increased expression (100):
PDE4D, SDC4, ERC2, PTK2, GRB10, KRT17, RPS16, TSC22D2, RPS12, RPL23, GBE1, RPL34, TNFRSF10B, FN1, EIF1, SPOCK1, NAP1L1, NPM1, KMT2E, RPS3, ZFAND3, RPS8, ZC3H11A, COPB1, RPS19,
ANKRD11, SLTM, FLNB, CCNH, PTPN14, PTTG1IP, APLP2, HSP90AB1, NCKAP1, SET, ZC3HAV1, RPS6, DSPP, SLC2A13, NKTR, TPT1, HNRNPA1, NDRG1, ANXA1, DDX1, PDE10A, IGF2BP3, SSBP2, LDHA, RACK1,
NUCKS1, KMT2C, PCBP2, ZBTB43, EGLN3, CD46, KDM2A, ELL2, HSP90AA1, LOC112694756, PUM2, B2M, TAF15, PPFIA1, XRN1, CREB5, SNAPC1, ARB2A, SETD5, CAMTA1, RPLP1, RHOBTB3, CXCL8, HSPA5, MDM2,
CCNL1, CALR, ZCCHC7, JPT1, TPM3, USP32, P4HB, RPL37, SEC24A, WDR45B, RYBP, MAST4, PDIA3, IGFBP5, YTHDF3, PTPN12, ATP13A3, HYCC1, HIF1A, ASH1L, LRBA, ATP1B3, EEF2, PTGES2, ASCC3

Decreased expression (100):
- LMO7 (LIM domain 7)
- SEMA3C (semaphorin 3C)
- TXNRD1 (thioredoxin reductase 1)
- PARD3 (par-3 family cell polarity regulator)
- ERO1A (endoplasmic reticulum oxidoreductase 1 alpha)
- ATOSA (atos homolog A)
- TJP1 (tight junction protein 1)
- ANXA2 (annexin A2)
- VIM (vimentin)
- MAML3 (mastermind like transcriptional coactivator 3)
- STC1 (stanniocalcin 1)
- MMAB (metabolism of cobalamin associated B)
- SVIL (supervillin)
- LAMC2 (laminin subunit gamma 2)
- LAMB3 (laminin subunit beta 3)
- BACE2 (beta-secretase 2)
- ITGA2 (integrin subunit alpha 2)
- AHNAK (AHNAK nucleoprotein)
- SLC12A6 (solute carrier family 12 member 6)
- MUC16 (mucin 16, cell surface associated)
- F3 (coagulation factor III, tissue factor)
- ITGB1 (integrin subunit beta 1)
- PITPNC1 (phosphatidylinositol transfer protein cytoplasmic 1)
- JMJD1C (jumonji domain containing 1C)
- USP3 (ubiquitin specific peptidase 3)
- LSAMP (limbic system associated membrane protein)
- MAP3K20 (mitogen-activated protein kinase kinase kinase 20)
- KATNBL1 (katanin regulatory subunit B1 like 1)
- BRWD1 (bromodomain and WD repeat domain containing 1)
- INHBA (inhibin subunit beta A)
- RBM47 (RNA binding motif protein 47)
- EGR1 (early growth response 1)
- INPP4B (inositol polyphosphate-4-phosphatase type II B)
- ATP2C2 (ATPase secretory pathway Ca2+ transporting 2)
- ASPH (aspartate beta-hydroxylase)
- PTPRM (protein tyrosine phosphatase receptor type M)
- SMURF1 (SMAD specific E3 ubiquitin protein ligase 1)
- SQSTM1 (sequestosome 1)
- SLC38A1 (solute carrier family 38 member 1)
- CAPN2 (calpain 2)
- AGAP1 (ArfGAP with GTPase domain, ankyrin repeat and PH domain 1)
- NPEPPS (aminopeptidase puromycin sensitive)
- GULP1 (GULP PTB domain containing engulfment adaptor 1)
- CEMIP (cell migration inducing hyaluronidase 1)
- SYNE2 (spectrin repeat containing nuclear envelope protein 2)
- EZR (ezrin)
- PRKCA (protein kinase C alpha)
- KDM5B (lysine demethylase 5B)
- COL6A3 (collagen type VI alpha 3 chain)
- NCOA2 (nuclear receptor coactivator 2)
- FOXP1 (forkhead box P1)
- MAN2A1 (mannosidase alpha class 2A member 1)
- CUX1 (cut like homeobox 1)
- AKAP12 (A-kinase anchoring protein 12)
- PPP2R2C (protein phosphatase 2 regulatory subunit Bgamma)
- NHSL1 (NHS like 1)
- MGAT5 (alpha-1,6-mannosylglycoprotein 6-beta-N-acetylglucosaminyltransferase)
- EIF4G2 (eukaryotic translation initiation factor 4 gamma 2)
- HECTD1 (HECT domain E3 ubiquitin protein ligase 1)
- TRIP12 (thyroid hormone receptor interactor 12)
- MED13 (mediator complex subunit 13)
- DOCK5 (dedicator of cytokinesis 5)
- HERC4 (HECT and RLD domain containing E3 ubiquitin protein ligase 4)
- KCNH8 (potassium voltage-gated channel subfamily H member 8)
- RRBP1 (ribosome binding protein 1)
- SAMD12 (sterile alpha motif domain containing 12)
- ERBIN (erbb2 interacting protein)
- SLC7A2 (solute carrier family 7 member 2)
- AHNAK2 (AHNAK nucleoprotein 2)
- FAM13A (family with sequence similarity 13 member A)
- CSGALNACT1 (chondroitin sulfate N-acetylgalactosaminyltransferase 1)
- HMGA2 (high mobility group AT-hook 2)
- CPEB4 (cytoplasmic polyadenylation element binding protein 4)
- APBB2 (amyloid beta precursor protein binding family B member 2)
- EPS8 (EGFR pathway substrate 8, signaling adaptor)
- FMNL2 (formin like 2)
- OSMR (oncostatin M receptor)
- MACC1 (MET transcriptional regulator MACC1)
- CDK13 (cyclin dependent kinase 13)
- P4HA1 (prolyl 4-hydroxylase subunit alpha 1)
- MED13L (mediator complex subunit 13L)
- CDC42BPA (CDC42 binding protein kinase alpha)
- GLS2 (glutaminase 2)
- BCL2L1 (BCL2 like 1)
- PTPRK (protein tyrosine phosphatase receptor type K)
- LIMCH1 (LIM and calponin homology domains 1)
- EHBP1 (EH domain binding protein 1)
- CLIP1 (CAP-Gly domain containing linker protein 1)
- SEPTIN9 (septin 9)
- LGALS3 (galectin 3)
- ZBTB20 (zinc finger and BTB domain containing 20)
- SNX9 (sorting nexin 9)
- TCF12 (transcription factor 12)
- ABHD17C (abhydrolase domain containing 17C, depalmitoylase)
- MYO5C (myosin VC)
- GPCPD1 (glycerophosphocholine phosphodiesterase 1)
- TXNIP (thioredoxin interacting protein)
- TM4SF1 (transmembrane 4 L six family member 1)
- ADAMTS6 (ADAM metallopeptidase with thrombospondin type 1 motif 6)
- USP34 (ubiquitin specific peptidase 34)
